Gene list: GSE75976_3_v_6_abl1_mouse
Species: Mus musculus (genes given as human orthologs)
Database: Harmonizome dataset RummaGEO Gene Perturbation Signatures
Description: control day background strain c57bl/6 mouse model bcr abl1(p190) transgenic spleen b cell markers cd19+igm tumor duration days aligner rsubread cells vs knockdown day background strain c57bl/6 mouse model bcr abl1(p190) retroviral spleen b cell markers cd19+igm tumor ikaros duration days aligner rsubread 1.12.6 cells (RummaGEO, )
Study: GSE75976
Link: https://rummageo.com/term-search?q=GSE75976
Set type: gene perturbation
Association: gene-gene perturbation associations by differential expression of genes across RNA-seq samples from NCBI GEO
Measurement: gene expression by RNA-seq

Increased expression (1184):
MGAT4D, CHAF1A, RAD23B, VWA7, RAD9B, NUTF2, NOL6, MTNR1B, LCK, NUDC, CDK2, RAB11FIP5, SPC25, RRP8, MYO1H, CPSF1, RRP1, TTC16, GGCT, EHMT1, PRPF40B, SMYD4, GNB1L, MRI1, SH3BGRL2,
PGF, DBI, MMP9, PHC1, ABCA2, CDK20, RTEL1, LRRC23, GTPBP4, FBXO45, ANKLE1, PRMT1, RRP1B, MRPL12, GGT1, FXYD7, RNASE10, NKX3-1, KAZN, KAT2A, TGFBRAP1, ACTL6A, CYB5R1, MMS22L, ZNF598,
RNASEH2A, SMC1A, AMPD2, PPP1R1B, ING5, DCLRE1B, DHX29, NDUFAF2, RPAP1, RNF17, AIF1L, DUT, BCR, KNL1, RTTN, PRELID3A, NOL8, CACYBP, DNAH10, PRR11, SLC17A9, RACGAP1, CLEC4D, KCNAB2, DAZAP1,
TMA16, NSL1, ESPL1, RNF26, DOCK10, MORC2, EEPD1, RPS6KA1, NUP93, THOP1, CHCHD4, ZYX, EMILIN1, ECM1, NVL, SHISA3, OMD, CEP112, IGF2BP3, PTGFRN, ALG1, PIDD1, DAB2, CIT, VAMP5,
NUMBL, PELP1, ADPGK, NHERF2, SERPINE2, EXOSC7, EFS, TBC1D31, AGAP1, MTRR, HP, FKBP4, HAUS6, SEPTIN8, CCNA2, PRPS1L1, ZNF185, HTRA2, H1-0, HNRNPAB, SLCO4A1, PKN3, LTA, ARHGAP31, RYR2,
RPL12, UBAP2L, WBP11, PAK4, SEMA3F, GTF3C1, RPGRIP1L, SERPINH1, GPS1, ERRFI1, MLH1, ARHGAP22, NUP205, CENPM, RRP9, CWC22, TARBP2, C9orf152, TSPAN4, MYH7B, CEP250, C1orf226, SUV39H1, SEMA6D, USP10,
TOP2A, CYP27B1, CAPN5, TEX2, KLK8, RAD51C, SRRM1, POLD2, LLPH, NUP85, FNDC8, NPTXR, MAFG, RPS27A, ACY1, TRAIP, KIF11, TMEM201, PDK4, VARS2, FPGS, DDX18, TNPO3, REPS1, CABP7,
C11orf24, CSNK1E, CCNE1, FOXRED1, NUDT5, ACACA, RFWD3, PPP5C, RRM1, COL5A1, FTSJ3, SLC1A5, LARP4, CAMKV, UBE2C, GPR12, MRM3, TLN1, UACA, GEMIN8, MRPS2, USP50, NECAB3, COA7, MCM2,
C1QBP, SPC24, CBX5, CCT8, PRPF4, NEK1, GRIK5, PWWP3A, KPNA2, HCFC1, CALHM6, MYH10, DMBT1, PITRM1, GGA1, CEP55, PARK7, MYBBP1A, SF1, PLXNB1, FANCB, SETDB1, LTA4H, DHX9, ATAD2,
CDR2, CLUH, DNMT1, RND3, NOP2, CDSN, CKAP5, MYL10, PPP2R5D, PRRT3, CDC37, WDR75, LHFPL2, SEMA7A, XPO1, GCSH, CACTIN, RTL5, CNTROB, ASCL4, PIF1, CKAP2L, CDR2L, STK35, PCBP1,
CCNE2, KIF1B, PLVAP, B4GALT2, CCDC102A, PPP1R3E, CFAP20, TAF15, PSRC1, URB2, RALGPS2, CCNF, AIFM1, RANGRF, CCT7, UTP20, GFPT2, FAM167A, LMNB1, CHODL, LRRC75A, RNF44, DHRS9, SNRPF, HNRNPA3,
PTK7, STARD8, NSG2, IFRD2, INTS2, RRP15, SRRM2, SESTD1, SLC7A4, NUPR1, NASP, HROB, AGAP3, KIF18A, PA2G4, SYCE2, TCOF1, C14orf39, PIMREG, NDUFA12, CCDC14, MRPL19, THUMPD1, SRM, HDGF,
FBL, INTU, INTS7, THY1, SMYD2, SLC4A5, MRPL17, LSM7, SLC68A1, GFM1, CCDC34, RCC2, SSTR2, UBE2S, S100A16, ZCWPW1, POP4, MARVELD1, AUTS2, SPDL1, DERPC, POC1A, TONSL, CTSZ, ARRB2,
FASN, PPID, RBL2, CROCC, WDR31, LIMCH1, DDX56, PROKR1, RAD50, REPIN1, CGNL1, PHRF1, TNPO2, USP43, PSMC3IP, DOT1L, POLR1B, HBEGF, ATAD5, CTBP2, RAB11FIP3, SH3PXD2B, PTK2, ODF2L, ST13,
GMNN, NUP62, AQR, ANKRD13B, NUP43, LCN2, NEXN, NECTIN1, PAM16, BARD1, EPS8L1, EDA2R, MTG1, PPIH, FGD4, RRBP1, CDC42BPG, GFRA4, IQGAP2, EPHA2, TRIM28, PTPDC1, UCN2, AIM2, HDGFL2,
OR52D1, CNN3, SAPCD2, APLF, CTF1, NAT10, GART, PROSER1, EIF3D, MORN4, C3orf49, NUDCD1, SNRPD3, MAT2A, PLK1, SLF1, AURKA, TENT4A, SPIRE1, WASHC2C, NCAPD2, ROBO3, NMRAL1, MELK, IL1R1,
HSPA9, EIF2S2, RAD54L2, EGFL6, MRTO4, U2AF2, LSM6, UHRF1, EFTUD2, MARCHF4, MCM5, CDKN1A, HNRNPL, LDLR, NRXN2, ABL1, CYSLTR1, SERBP1, TTPA, MYH9, CTPS1, TROAP, NR2C1, ESF1, PPP1R26,
FANCD2, STK39, LTF, STAC, SRFBP1, COL7A1, CHTF18, HSPA8, NEDD1, ADAMTS5, SEMA5B, SETD1A, DTYMK, LTV1, EFHD1, PRMT7, RCC1, KLHL8, MCM3, HOMER3, PRKAR2A, FANCI, PUM3, MARS2, EPRS1,
ZNF106, NUDCD2, SRCAP, SNTB1, CPNE8, NELFCD, NPR1, SLC25A35, FBLN1, TMEM107, LRP5, RRS1, ECT2, KIF4A, TFPI, TNFSF4, LIN28A, TMEM209, UPK1B, CYTH4, RASSF7, MIGA1, POLR2F, AS3MT, TRIM44,
SLC5A11, EIF4A1, ARHGAP11A, ROGDI, E2F4, RXRA, WSCD1, POLD1, ASIP, PLK4, NSUN2, KLHDC4, TPM4, EIF4ENIF1, HTR1B, TPX2, GJD3, HK2, TMEM119, CCNB1, ABLIM1, CALB1, BMS1, E2F7, CDV3,
MTREX, RPL30, MCM10, RHBDF2, UTP25, CCDC15, NCBP1, RIPOR1, KCNJ2, FBXO5, SMARCC2, IPO7, KNSTRN, DENND2B, PTBP1, HOXB6, PSME3, TTLL4, NPHP4, CDYL2, NLRP12, SH3GLB2, ZRANB3, FOXRED2, PAFAH2,
HIRIP3, ORC6, CDT1, HSPA4, JOSD2, TMEM217, EEF1D, FOXM1, FADS2, HMCN2, STK10, PRR5, GRWD1, NACC1, PPP1R9A, FAM81A, OTUD4, IFT54, BRSK1, SPATA33, DARS2, RPP38, NAP1L4, SF3B3, ERFE,
DCTPP1, POPDC1, NUCLEOLIN, CIP2A, THYN1, RUVBL1, DLGAP3, HDAC4, SMIM1, PRG3, PRDM5, OLFM1, UBAP2, UTP6, CDIN1, ASS1, AAAS, ARHGAP19, POPDC3, CXCR2, CPNE2, CCDC182, ACTN1, DOK2, ECSIT,
MTCL2, PAG1, RPS6KB2, CEP57L1, KIFC3, PPRC1, FAM221A, TICRR, CALR3, ETV3L, IFT122, TUBG1, H2AJ, ASPM, BMP1, RHO, PLEKHA7, GCAT, MDFI, MICALL2, EIF5A, HNRNPU, RAD54L, EBNA1BP2, DOCK7,
PLCG2, GAREM1, SPOUT1, GLDC, SYNGR1, MSANTD3, FCN1, NAGPA, METAP2, E2F1, RAB4A, ANAPC15, S100A8, NPEPL1, WDR90, LGALS3BP, G3BP1, TSKU, POP1, RNF223, JCAD, EIF2B3, IQGAP3, ZFP41, SFXN2,
DDX10, BRIP1, TMEM108, PRPF31, ALX4, PFKL, SHMT1, NOL4L, ENO2, NCAPD3, L3MBTL2, SEC61G, SPG11, AHCTF1, HJURP, NMNAT1, GEMIN5, KPNB1, TCERG1, ZNF23, SGO1, INKA2, BRCA1, NUP133, AP5Z1,
CENPE, MCM4, ANO3, ATG9B, PKP4, RUVBL2, AEN, PRMT2IP, IGSF9B, C12orf75, BMP2, GATAD2A, S100A4, BUB1, SAMD1, NINL, FOXK2, HASPIN, KIF24, POLR3E, CDC25C, MDN1, CEP192, YTHDC2, FBN1,
SNX22, HEATR1, LRFN1, GNL2, ADORA2B, SNX2, GPC2, ZNF382, NUP155, NOP58, SIRPA, UBE2T, TOMM40, DNHD1, LNX2, QPCT, AK2, SIN3A, XKR5, SSBP1, FAM228A, DUSP18, CCBE1, TACC2, ADAM15,
MCM6, KIF22, PFAS, ZNF609, CMTM4, SMG7, SMARCC1, LAS1L, FAM162A, EWSR1, ADARB2, ENTREP2, WDR77, HMGN2, BRD3, RAMP2, EFEMP2, FKBP9, PRELID3B, BAHCC1, ZNF516, DHCR24, UCK2, CENPT, RPS2,
VAT1L, FAM217B, EIF3A, E2F3, CLPB, PSTPIP2, SPAG7, TERB1, NOX1, QTRT2, POLR1G, NFIX, CNOT9, EXOSC8, GPR146, ERF, MAP4, SBF1, TOPBP1, INCENP, POLR1A, TXNRD1, PRC1, VMA12, BFSP2,
UBA2, UBTF, TET3, PRPF3, CENPI, URB1, PALD1, RPL29, PNP, WDR4, ITGA6, KNOP1, PARP1, KIF1C, SDK1, GTF2IRD1, RBBP7, NPM3, NOLC1, ATRN, MASTL, APOBEC3H, HTRA1, RAD51, EIF3J,
CLEC5A, ARL4C, CCDC86, HDAC6, ALOX5, BTBD3, SPATA18, STOML2, FXYD5, RIN2, CNOT10, PCLAF, FAM219A, TIMELESS, YEATS2, TMEM40, NOC2L, HSPD1, RAD18, IARS2, TREML2, UMPS, SDC1, WDR62, CHERP,
CD80, LAPTM4B, UPF1, CARD9, LRRFIP1, CELSR2, KIF18B, RDH5, FNIP2, IFT74, KLK7, HRAS, CCP110, CBX6, WDR5, XPOT, GPATCH4, TK1, RBFA, RIF1, PPFIA1, TAL1, ZMYND19, CARM1, PRPF19,
DMXL2, SALL2, ATP1A4, LSG1, LYNX1, ESRP2, HSPBP1, BYSL, UTP18, WDR46, DAAM1, FNDC10, MMP24, TNF, MROH2A, CYCS, HNF4G, NHP2, STIL, AUNIP, DGLUCY, LRTM3, ADGRL1, RANBP1, ARHGAP5,
PMM1, THBS3, CCDC149, DDX21, POLA1, SHISA2, KIT, SMPD4, RAD54B, FREM2, EME1, HSP90AB1, TRIM27, TSR1, NPHP3, LRRC32, AARS2, DCTD, MTUS1, VPS50, KLHL22, CDCA5, KATNB1, SMYD5, EIF5B,
AATF, TMEM150B, NCAPH, LRRC47, HNRNPA1, DOCK5, TUBA1B, RNF126, NUP188, PSMD12, ALYREF, PIEZO1, CENPU, CC2D1B, LTB4R, HGSNAT, NAA20, METTL13, ZC3H18, USP7, CHCHD6, ARC, FN3KRP, EMID1, RNF225,
NCS1, ABCC1, KHSRP, NAPB, SHROOM4, SRCIN1, CKAP2, LRFN4, SPECC1, PLEKHG4, SPNS1, VAC14, THNSL1, BUB1B, KCNJ9, EIF4G1, TFDP1, DSE, NUP107, SNRNP25, CRISPLD2, ATIC, LARP7, KANK2, PCDH11X,
EIF4A3, IMPDH2, SMOX, MDC1, ESPNL, USP36, MYEF2, EFNB3, SRSF1, CDC25A, SACK1E, MAP3K8, RNPS1, RAP1GAP, UTP14A, LMNB2, LAYN, MARS1, KNTC1, ATP5MC2, NAA10, ALDH1L1, TFAP4, UBTD2, ST3GAL5,
GRB10, FIGNL1, ELAC2, KIF20A, ZNF221, ORC1, ALDH3B1, LRGUK, LDAF1, EXO1, SMIM17, NEURL1B, ECT2L, GIT1, PPP1R8, SCAF1, HMGN5, ANKRD52, XPO6, NAF1, DGKE, NIP7, SLC37A1, STMN1, CACNA1B,
C6orf136, TRIM37, ANLN, IER5L, FBF1, PCYT2, SFPQ, RPL5, CDCA3, ARHGAP39, MGAM, RAD23A, AKAP1, SAMD13, HSPE1, EGFL7, SULF2, SF3A1, MCEMP1, PPIA, ERCC6L, TRIP13, KCTD17, CYB561, COPS7B,
RSL1D1, ACTN4, CTU2, LHFPL1, IRX5, FLNA, LONP1, LMO1, DNAJC11, SGO2, MRPL23, NOP56, SLC9A2, NEMP1, ULBP1, TOP1MT, NUP37, KIF2C, LMNA, RASL11A, CDCA7, RPL10, NEK2, KCNJ15, PPP1R16B,
DLG4, IARS1, GCDH, BOP1, SANBR, NPHS1, SLC25A22, MCM8, TMEM95, BMP7, HDAC1, LPAR2, MMP8, PPP1R13L, PPM1F, CDK1, C4orf33, TMEM59L, RAD51AP1, ALPK2, RPL3, RANGAP1, ALG8, SLC7A5, AEBP2,
POLR2A, PAK1, MAST3, ZC3HAV1L, CASKIN2, U2SURP, NAA15, WTIP, NREP, DHX38, CENPF, NPHP1, IL1RAP, SPAG5, TSEN2, SOX13, POLK, KLHDC7A, PLOD1, RIOX2, HAUS8, CNTD1, C10orf143, SMC2, USP48,
DKC1, TWNK, C1QL1, GAN, ZC3H15, MCRIP2, SRGAP1, HOXB7, MYBL2, ELOVL6, RECQL, NUP153, NME6, ECHDC2, ZNF184, CD33, LARP1, PDGFA, CDC34, MFSD12, ULK4, RASAL2, ADSL, AURKB, CCN6,
CIAPIN1, IGSF8, IGF2, SYNC, RPL31, DXO, DHRS7C, INO80E, S100A9, BBS7, KLHL7, ENKD1, LIG1, DYNC2I2, PKMYT1, CIMIP2A, SNRPG, CDH17, TUBB4B, PADI2, RECQL4, SAPCD1, GAPDH, KIF23, WDR38,
TPPP3, CTIF, STIP1, FMN1, HMGA1, SLC25A10, EHBP1, ODF2, C12orf60, OLFM4, SCAF4, AMH, APRT, FANCC, HEXA, THRAP3, KDM8, AHCY, ASF1B, DDX27, SF3A2, TRMT1, HIP1, CCT3, PAGR1,
METTL1, COL9A3, FMNL2, LMCD1, SNAPC4, BLM, PPARA, TLN2, TDRKH, TANC2, GRIP2, MBD3, SOD3, GSTK1, SELENON, PGS1, SYNE3, RAD9A, PARPBP, SCN5A, QTRT1, PKD2, CEBPZ, ADAM33, NLGN2,
DMC1, WDR55, MNS1, CDK4, DROSHA, NOP16, IL18RAP, NKX6-2, TTF2

Decreased expression (1058):
AANAT, ABHD15, ABHD2, ABHD4, ACAA1, ACBD3, ACBD5, ACP3, ACP5, ACP6, ACSBG2, ACVR2A, ACYP2, ADAM10, ADAM17, ADAMTS7, ADD3, ADGRE1, ADGRL3, ADH1C, ADM, AFAP1, AFF3, AGA-DT, AGL,
AHCYL2, AICDA, AKAP19, AKIRIN1, AKR7A2, ALAS2, ALDH6A1, AMDHD1, ANKRD28, ANO6, ANTXR2, ANXA11, ANXA7, AP1AR, AP1S2, AP1S3, AP3M1, AP3S1, AP5M1, APH1B, APPL1, AREL1, ARF4, ARF6, ARFIP1,
ARHGAP15, ARHGAP6, ARHGEF10, ARHGEF3, ARHGEF6, ARID5B, ARL11, ARL15, ARL4A, ARL5C, ARMC3, ARPC2, ARPC5, ARSA, ART4, ASAH2, ASF1A, ASL, ASNS, ATG12, ATG13, ATG4A, ATL1, ATOSA, ATP1B3,
ATP6V0A1, ATP6V0E2, ATP6V1D, ATP6V1G1, ATP8A1, ATRAID, ATRNL1, ATXN3, ATXN7L1, AVL9, B3GLCT, B4GAT1, BAHD1, BCL10, BCL11B, BCL6, BCL7A, BEAN1, BEND5, BIN3, BIRC2, BLNK, BLOC1S2, BMF, BMP4,
BMPR1A, BNIP3, BNIP3L, BNIP5, BORCS6, BPGM, BROX, BSPRY, BST1, BTBD7, BTD, BTG1, BTG2, BTG3, BTNL2, C14orf119, C17orf67, C19orf12, C1GALT1, C1QB, C1QC, C6orf120, C8orf48, C9orf72, CA3,
CAB39L, CACNA1E, CACNA1S, CACNA2D1, CADM1, CALM1, CALU, CAPN7, CAPSL, CARD6, CARMIL1, CASP6, CBLL1, CBLN2, CCDC28A, CCDC32, CCDC50, CCDC71L, CCN3, CCNG2, CCNJL, CCNY, CCR10, CCR3, CCRL2,
CCSER2, CD164, CD180, CD2, CD200, CD200R1, CD244, CD28, CD38, CD52, CD5L, CD6, CD79B, CD83, CD96, CDC14A, CDC42EP3, CDC50A, CDK15, CDK17, CDKN1B, CDS2, CEBPB, CEP15, CEP170B,
CEPT1, CERK, CFAP46, CFAP53, CFAP58, CFLAR, CGRRF1, CHAC1, CHCHD1, CHCHD10, CHCHD3, CHIC1, CHMP1B, CHMP2B, CHMP7, CHST1, CHST10, CHST15, CHST7, CHURC1, CLBA1, CLCN4, CLINT1, CLRN3, CMAS,
CMC2, CMPK2, CMSS1, CNKSR3, CNOT12, CNRIP1, COG5, COL17A1, COMMD10, COMMD6, COX14, COX16, COX7A2L, COXFA4L3, CPM, CPN1, CPNE4, CPSF2, CRAT, CRBN, CREB3L2, CREBRF, CREG1, CREM, CRIM1,
CRTAM, CRYGN, CRYL1, CRYZL1, CSNK1A1, CSTF3, CTDSP2, CTPS2, CTSE, CTSH, CTSO, CTSS, CXCL9, CXXC5, CYB561A3, CYP4V2, DAD1, DBN1, DCAF11, DCAF5, DCAF6, DEDD2, DENND10, DENND6A, DERL1,
DESI1, DGKA, DHRS1, DHRS7, DIO2, DIPK1A, DLGAP4, DLX1, DNAI2, DNAJB9, DNAJC3, DNASE1L3, DOCK8, DPH3, DPP4, DPP8, DPT, DPY19L3, DRAM2, DUSP22, DUSP6, DYNLT3, DYRK1B, DYRK2, EAPP,
EBPL, ECH1, ECHDC1, ECI1, EDARADD, EDEM1, EEF1AKMT1, EFNA5, EGR1, EHD3, EHHADH, EIF4E3, ELF1, ELK3, ELK4, ENTPD1, EPS8, EPSTI1, ERBIN, ERC1, ERLEC1, ERO1A, ERO1B, ERP44, ESD,
ESRRB, ESYT2, ETFBKMT, ETS1, ETS2, EVI2A, EXOC5, EXTL3, EYA1, EYA2, F2R, FAAH, FAM13A, FAM234B, FAM241A, FAM53B, FAR1, FAS, FBXL12, FBXL17, FBXL20, FBXL3, FBXL5, FBXO11, FBXO3,
FBXO32, FBXO33, FBXO8, FBXW4, FCER2, FCGRT, FCMR, FCRL6, FCRLA, FGD6, FGL2, FIBCD1, FMN2, FOXN3, FOXO1, FOXO6, FRAT1, FSD2, FSTL5, FTL, FUNDC1, FUT1, FUT8, GABARAP, GABBR2,
GALNT10, GALNT7, GATA3, GBE1, GCH1, GCLC, GCNT1, GCSAM, GFRA2, GGACT, GH1, GHITM, GIMAP1, GJC2, GLCCI1, GLRX, GLRX2, GLT8D1, GLUD1, GMCL1, GMFB, GMNC, GNAI1, GNAT3, GNB4,
GNG10, GNG2, GOLPH3L, GOSR1, GOSR2, GP2, GPALPP1, GPAM, GPATCH2L, GPM6A, GPR107, GPR137C, GPR18, GPR45, GPR65, GRAMD2B, GRIP1, GSAP, GSE1, GSG1L, GSKIP, GUCY1A2, GZMA, H3-3A, HACL1,
HAPLN1, HBP1, HDAC8, HEBP2, HERC3, HERPUD1, HIF1A, HIPK3, HIVEP2, HLA-DOA, HLA-DOB, HLA-DQA1, HLX, HM13, HOMEZ, HSBP1, HTATIP2, IDS, IL10RB, IL16, IL2RB, IL33, IL5RA, IL7, INPP5K,
INSIG2, INSL6, INSYN1, INVS, IP6K1, IQCF5, IRAK3, IRF2BPL, IRF5, IRS1, ISCA1, ITCH, ITGA2, ITGAD, ITGAX, ITGB3, ITGB5, ITM2B, ITM2C, ITPR2, IVD, JAK1, JAK2, JCHAIN, JHY,
JUN, JUNB, KBTBD11, KBTBD7, KCNK10, KCNK6, KCNT2, KCTD12, KCTD3, KDM4B, KDM4C, KDM5B, KDM7A, KIAA0930, KIF19, KIF3C, KLC2, KLF9, KLHL24, KLHL28, KLHL4, KLHL6, KYNU, LAPTM4A, LATS2,
LCP2, LDAH, LEF1, LEMD3, LEPROTL1, LGALS8, LGMN, LIMD2, LIPA, LIPC, LMNTD1, LPAR6, LPIN1, LPIN2, LPXN, LRATD2, LRCH1, LRP10, LRPAP1, LRRC2, LRRC8D, LRRN4, LTAP1, LTB, LY6E,
LY75, LYPLA2, LYSMD3, MAF1, MAGEH1, MAGI2, MAML1, MAN1A1, MAN2A1, MANBA, MANEA, MAP1LC3B, MAP4K5, MAPK1IP1L, MARCHF2, MARCHF7, MARVELD3, MBNL2, MBP, MCFD2, MCL1, MCOLN2, MCTP1, MDP1, ME1,
MED10, MED13, MEI4, MGAT1, MGAT2, MGAT4A, MICU2, MIMS2, MINDY2, MIP, MLLT3, MOB3B, MOB4, MOSPD1, MPC2, MPLKIP, MPP1, MPPE1, MRGPRE, MRPL52, MRPL57, MRPS16, MS4A4A, MSI1, MSL2,
MSRA, MTARC2, MTM1, MTMR1, MTMR6, MTMR9, MTURN, MVP, MXD4, MYADML2, MYB, MYL12B, MYL9, MZB1, MZT1, N4BP2, N4BP2L1, N4BP3, NAA30, NAAA, NACC2, NARF, NATD1, NBDY, NCF4,
NCOA1, NCOA4, NCR1, NDFIP1, NDFIP2, NDRG3, NDST2, NDUFA1, NEDD4L, NEURL3, NFATC2, NFKBIE, NGLY1, NIPA2, NIPAL3, NME3, NMNAT2, NPC2, NSA2, NT5DC1, NT5E, NTF4, NUAK1, NUB1, NUDT14,
NUDT15, NXPE2, NXPE3, ODAPH, OOSP1, ORAI2, ORMDL1, OSBPL9, OSGEP, OTUB2, OTUD1, OXA1L, OXR1, OXSM, P2RY13, P4HA1, PAFAH1B3, PAIP2, PALS1, PAPOLG, PARM1, PARP4, PATJ, PBXIP1, PCDH20,
PCDHA6, PCDHGB1, PCED1B, PCK2, PCMTD2, PCP4L1, PCYOX1, PDCD10, PDCD4, PDE11A, PDE1C, PDE4B, PDE4D, PDE8A, PDIA6, PDILT, PDLIM2, PECAM1, PELI1, PEX13, PEX5L, PGM2L1, PHLDB3, PHYHIP, PIGH,
PIGP, PIK3CG, PKD2L2, PKN1, PLA2G15, PLA2G7, PLAAT3, PLEK, PLGRKT, PLXDC2, PNPLA8, PNRC1, PNRC2, POFUT4, PPARGC1A, PPFIBP2, PPIB, PPM1A, PPP1R9B, PPP2R2A, PPP2R5E, PPP3CB, PPP3CC, PRCP, PRDM1,
PRELID2, PRKAB1, PRKAG2, PRKCE, PRKCQ, PRKCZ, PRMT2, PRMT9, PRRG1, PRSS12, PRXL2A, PSEN1, PSENEN, PSMB8, PSME4, PTGER2, PTGR2, PTTG1, PXDN, PXK, QTMAN, RAB10, RAB19, RAB2B, RAB31,
RAB32, RAB33B, RAB37, RAB43, RABGAP1L, RAG1, RAMAC, RAPGEF4, RAPGEF6, RASA3, RASD1, RASGRP3, RB1, RBM11, RBM47, RBMS1, RCBTB1, RCBTB2, RCN3, RDH11, RDH12, RDH14, RELB, RELN, RET,
RFK, RFTN2, RGS13, RGS2, RGS9BP, RGSL1, RHOB, RHOBTB1, RHOF, RHOH, RINL, RIPK2, RMDN1, RNASE4, RNASET2, RNF103, RNF11, RNF125, RNF139, RNF144A, RNF32, RO60, RPL35, RPL36, RPL3L,
RPS24, RRM2B, RTF2, RTN1, RUBCNL, S100A11, S1PR1, SAMD10, SAMD3, SAMD8, SARAF, SATB2, SCN2B, SCN4B, SCP2, SDF2, SDHAF2, SDHAF4, SEC23A, SEC24C, SEC24D, SEC63, SEL1L, SELENOK, SELENOP,
SEMA6A, SENP7, SERINC5, SERP1, SERPINB5, SERPINF1, SERTAD4, SESN3, SETD7, SF3B6, SFT2D2, SGK1, SGMS1, SGPL1, SGPP1, SGSH, SH3BGRL, SH3BP5, SHLD2, SIAE, SIDT1, SIPA1L1, SKI, SKIL, SLAIN1,
SLAMF1, SLC12A7, SLC16A5, SLC25A12, SLC25A23, SLC26A1, SLC2A6, SLC2A9, SLC35A1, SLC35D2, SLC35F3, SLC38A8, SLC39A5, SLC40A1, SLC45A3, SLC46A3, SLC48A1, SLC4A10, SLC60A1, SLC66A1, SLC66A3, SLC7A7, SLC9A9, SLCO1B3, SMAD3,
SMAD4, SMAD7, SMAGP, SMAP2, SMARCA1, SMIM14, SMIM15, SMIM19, SMIM41, SMO, SMPDL3A, SNAPIN, SNRK, SNTG2, SNX13, SNX29, SNX33, SNX9, SOAT1, SOBP, SOCS4, SORCS2, SOS2, SP4, SPATA13,
SPATA6, SPCS1, SPIC, SPRY2, SPTA1, SPTBN1, SPTLC2, SPTSSA, SRGN, SRI, SRP14, SSH1, ST14, ST6GALNAC3, ST8SIA6, STAMBPL1, STAP1, STARD3NL, STAT3, STAU2, STC2, STEAP4, STIMATE, STK24, STMP1,
STN1, STON1, STX11, STX5, STXBP3, STXBP5, STYX, SUCLA2, SUFU, SUGT1, SUSD6, SYAP1, SYCP1, SYNJ2, SYNRG, SYPL1, SYTL1, TAPBP, TAPT1, TARBP1, TBC1D20, TBC1D30, TBC1D9, TCF7L2, TCN2,
TCP11L2, TCTA, TENT5C, TES, TEX264, TFDP2, TG, TGFB2, TGFBR1, THOC7, TICAM2, TIFA, TIGD2, TIGIT, TIMP3, TIPARP, TK2, TLCD4, TLR6, TM6SF1, TMBIM4, TMBIM6, TMCC3, TMED3, TMED7,
TMEM106B, TMEM123, TMEM126A, TMEM128, TMEM135, TMEM140, TMEM150C, TMEM151A, TMEM167B, TMEM179, TMEM179B, TMEM18, TMEM200B, TMEM230, TMEM243, TMEM255A, TMEM26, TMEM59, TMEM64, TMEM71, TMEM87A, TMEM9, TMEM9B, TMOD1, TMPRSS4,
TMSB4X, TNFAIP8, TNFRSF13B, TNFRSF18, TNFRSF19, TNFRSF8, TOB1, TOP2B, TOX4, TP53INP2, TP73, TPRKB, TPST2, TRARG1, TRH, TRIB1, TRIB2, TRIB3, TRIM2, TRIM35, TRIM63, TRPT1, TSPAN13, TSPAN14, TSPAN32,
TSPAN6, TSPO, TSPYL1, TSPYL4, TTBK2, TTC32, TTC39B, TTPAL, TUFT1, TULP4, TXNDC11, TXNDC12, TXNDC16, TXNIP, TYR, UBAC2, UBE2B, UBE2H, UBE2J1, UBL3, UBXN2A, UBXN8, UGDH, UGGT1, UHRF2,
ULK2, UMAD1, UMOD, UNC119B, UNC93B1, UPK3A, UQCC3, USP25, USP33, UST, VCAM1, VCPIP1, VDAC2, VEGFC, VHL, VIPAS39, VMAC, VPREB3, VPS4B, VWA3B, VWA8, WBP1, WDFY4, WDR37, WDR44,
WLS, WSB2, XBP1, XKRX, XRCC6, YAF2, YPEL3, YPEL5, YWHAQ, ZBTB10, ZBTB20, ZBTB38, ZC3H12D, ZDHHC20, ZDHHC24, ZFAND3, ZFAND6, ZFP36L1, ZFYVE1, ZFYVE16, ZHX2, ZMAT4, ZMYM2, ZNF219, ZNF496,
ZNF521, ZNF606, ZNF654, ZNF784, ZNF821, ZNF827, ZSCAN29, ZSWIM6
